# Genes Down-Regulated In Ciliated Ependymal Cells Of R6/2 Vs WT PMID32681824

Organism: Mus musculus
Source: Enrichr library HDSigDB Mouse 2021
Set type: gene signatures collected for Huntington's disease research
Resource: https://www.hdinhd.org/

Genes (271):
Pde10a, Timp3, Adamts16, Cachd1, Ndufaf2, Rps6ka5, Sorcs2, Apbb2, Slc38a1, Lmo4, Smyd3, Ttc9, Arhgef4, mt-Co2, Penk, Pus7, Trhde, Dnah5, Synpr, Iqsec2, Srebf1, Fstl4, Coro2b, Endog, Kcnc2,
Ankub1, Cpne2, Actn1, Crtc3, Nudt4, Cd9, Ckb, Phactr1, Nxpe4, Cmss1, Atp8a1, Slc38a3, Syne1, Mro, Myo1d, Nnat, Tiam1, Adgb, Kcnn3, Mlc1, mt-Nd4, Shank2, Ptprf, Rtn4, Tfeb,
Agpat4, Iqgap2, Ctnna3, Ttll8, Frmd5, Ubr2, Kazn, Khdrbs3, Dync1i1, Dnah11, Cabcoco1, Ccbe1, mt-Co3, Prkca, Hspa5, Gas6, Gabrg3, Ntrk2, Camk1d, Slc24a4, Calb1, Dmd, Sparc, Armc3, Cacna1d,
Sparcl1, Cdk5rap2, Rev3l, Ccdc148, Serpine2, Pid1, Plekha7, St8sia2, Slc20a1, Sfxn5, Vwa3b, Rgs22, Fam184a, Ralgps2, Ano6, St6galnac3, Zbtb7c, Nek10, St6gal1, Dnah12, Plekha2, Rfx4, Atp2b1, Tnr, Pitpnc1,
Ptp4a2, Aqp4, Ppil6, Gsn, Mast4, Gnao1, Slc4a8, Ramp1, Iqck, Antxr1, Ngef, Drc3, Ddr1, mt-Nd4l, Pias2, Kcnk2, Wwox, Fgfr2, Zhx2, Crocc, Eps8, Itm2c, Pltp, Tmem232, mt-Atp6,
Tulp4, Gpr19, Bace2, Pcp4, Tgfbr2, Kirrel3, Cep95, Dnajb6, mt-Nd1, Nav3, Ildr2, Adamts20, Odf2, Ldb2, Grik4, Jmjd1c, Dnal1, Sox5, Nrxn3, mt-Nd2, Atp2a2, Ank2, Tmem108, Ncald, Npas3,
Maml2, Slc6a15, Msi2, Cnksr2, Srl, Rrbp1, Sec24d, Pitpnm3, Wwtr1, Anxa11, Tef, Sorbs1, Lyrm1, Trak1, Lama3, Ccdc150, Gpr37l1, Ivns1abp, Kcnb1, Itpkb, Plcb4, Ccdc57, Ubr5, Pygb, Eefsec,
Rasa2, Ttll3, Fhit, Abat, Atp1a1, Boc, Lmntd1, Kcnd3, Tacc1, Ppp3ca, Pbx1, Pacrg, Arpp19, Rgs6, Eda, Dnah3, Galk2, Rgs9, Fnbp1, Akap6, Kcnip4, Clu, mt-Cytb, Rbks, Cdk17,
Zfp36l1, Ankrd44, Tox, Thada, Myo16, Ube2e2, Plekha5, Tubb4b, Lekr1, Dbi, Fhod3, Ttc28, Gpr88, Clmn, Slc2a1, Dnajc6, Sox6, Tmem132b, Nek1, Prag1, Arhgap6, Sh3rf3, Sema6d, Igsf9b, Mob3b,
Chst11, Wwc1, Lca5, mt-Nd5, Gmds, Apoe, Hsp90b1, Slc4a4, Elf2, Spag17, Scn4b, Zbtb20, Ryr2, Ston2, Pcm1, Calm2, Fgd4, Nipal2, mt-Nd3, Cfap77, Pms2, Sorbs2, Macf1, Ccdc88c, Dnah2,
Hydin, Cpe, mt-Co1, Cep128, Nrg1, Mtcl1, Laptm4a, Gja1, Ttll11, Ptprm, Nfix, Ulk4, Lrrc8d, Ccdc30, Syt10, Cald1, Hipk1, Ly6h, Carmil1, Cfap61, Ift88

Study: PMID:32681824
